# Sodium Salicylate_SK-MEL-2

Organism: Homo sapiens
Source: Harmonizome dataset Tahoe Therapeutics Tahoe 100M Perturbation Atlas
Set type: drug perturbation
Association: gene-drug perturbation associations by differential expression of gene following drug perturbation
Measurement: gene expression by RNA-seq

Sodium Salicylate perturbation in SK-MEL-2 cell line (Tahoe Therapeutics)

Increased expression (100):
NLGN1, LSAMP, FN1, SERPINA3, AKAP12, SLC39A11, PFKFB4, FNDC3B, HSP90AB1, GBE1, FMNL2, NRG3, IGFBP3, CFAP20DC, MSI2, SMAD3, FLNA, SFTPA2, HSP90AA1, RAD51B, BACE2, ANGPTL4, FLNB, RUNX1, MAGI2,
HIVEP2, SIPA1L1, GALNT2, NOTCH2, PLEC, CADM1, EGLN1, LRMDA, RERE, EEF2, SOD2, AFF3, KCNQ5, ARHGEF11, FAM13A, DST, SEPTIN9, CABIN1, TPM3, TNS1, P4HA1, YWHAG, AGAP1, STAT1, FTH1,
ALCAM, ROBO2, TMEM51, SPTBN1, LEF1, SLC7A5, SMG1, YEATS2, DIP2C, MATR3, PKM, MYH9, SMARCC1, TANC2, RNF213, DNAJA1, VEGFA, HLA-A, JMJD1C, TPD52, HPSE2, SETD5, PTPRM, ROBO1, MMP12,
ESYT2, BHLHE40, FAM120A, RBMS3, SEC24A, HNRNPU, ZNF121, CD109, ARFGEF3, PITPNC1, HNRNPA1, FOXP1, NGLY1, SOX10, KIAA1217, HLA-E, CDC42BPA, SLC5A3, PFKP, SLC2A1, EIF2AK2, ATXN7, CEP128, KIF13A, KMT2E

Decreased expression (100):
- FMN1 (formin 1)
- HSPA5 (heat shock protein family A (Hsp70) member 5)
- GAPDH (glyceraldehyde-3-phosphate dehydrogenase)
- VIM (vimentin)
- HSP90B1 (heat shock protein 90 beta family member 1)
- SERPINE2 (serpin family E member 2)
- TMSB10 (thymosin beta 10)
- RPLP1 (ribosomal protein lateral stalk subunit P1)
- DCBLD2 (discoidin, CUB and LCCL domain containing 2)
- RPL35A (ribosomal protein L35a)
- MT2A (metallothionein 2A)
- ANKRD28 (ankyrin repeat domain 28)
- WWTR1 (WW domain containing transcription regulator 1)
- TAX1BP1 (Tax1 binding protein 1)
- FTL (ferritin light chain)
- PGK1 (phosphoglycerate kinase 1)
- RPS3 (ribosomal protein S3)
- CD44 (CD44 molecule (IN blood group))
- PMEL (premelanosome protein)
- RTN4 (reticulon 4)
- UBC (ubiquitin C)
- SMURF2 (SMAD specific E3 ubiquitin protein ligase 2)
- VDAC1 (voltage dependent anion channel 1)
- EIF4G2 (eukaryotic translation initiation factor 4 gamma 2)
- TP63 (tumor protein p63)
- EIF1 (eukaryotic translation initiation factor 1)
- PRELID2 (PRELI domain containing 2)
- RPL12 (ribosomal protein L12)
- ABL2 (ABL proto-oncogene 2, non-receptor tyrosine kinase)
- MAP1LC3B (microtubule associated protein 1 light chain 3 beta)
- TSC22D2 (TSC22 domain family member 2)
- TXNRD1 (thioredoxin reductase 1)
- PCNX4 (pecanex 4)
- ERBIN (erbb2 interacting protein)
- TCF20 (transcription factor 20)
- MAP4 (microtubule associated protein 4)
- CANX (calnexin)
- RACK1 (receptor for activated C kinase 1)
- LDHA (lactate dehydrogenase A)
- SCD (stearoyl-CoA desaturase)
- ACTG1 (actin gamma 1)
- ANLN (anillin, actin binding protein)
- RPLP2 (ribosomal protein lateral stalk subunit P2)
- ACTN1 (actinin alpha 1)
- RPL32 (ribosomal protein L32)
- GLS2 (glutaminase 2)
- FBXL2 (F-box and leucine rich repeat protein 2)
- ANKHD1 (ankyrin repeat and KH domain containing 1)
- EPS8 (EGFR pathway substrate 8, signaling adaptor)
- PUM2 (pumilio RNA binding family member 2)
- MT1X (metallothionein 1X)
- RAPGEF6 (Rap guanine nucleotide exchange factor 6)
- RHOBTB3 (Rho related BTB domain containing 3)
- RRBP1 (ribosome binding protein 1)
- VCL (vinculin)
- RPS6 (ribosomal protein S6)
- ITGB1 (integrin subunit beta 1)
- STK10 (serine/threonine kinase 10)
- RPL23 (ribosomal protein L23)
- PNRC1 (proline rich nuclear receptor coactivator 1)
- RPS8 (ribosomal protein S8)
- ICAM1 (intercellular adhesion molecule 1)
- CAP1 (cyclase associated actin cytoskeleton regulatory protein 1)
- ARL6IP1 (ARL6 interacting reticulophagy regulator 1)
- ANXA2 (annexin A2)
- NPM1 (nucleophosmin 1)
- EXT1 (exostosin glycosyltransferase 1)
- PABPC1 (poly(A) binding protein cytoplasmic 1)
- RB1CC1 (RB1 inducible coiled-coil 1)
- AGO2 (argonaute RISC catalytic component 2)
- LMNA (lamin A/C)
- FNDC3A (fibronectin type III domain containing 3A)
- LPP (LIM domain containing preferred translocation partner in lipoma)
- RPS16 (ribosomal protein S16)
- RPS24 (ribosomal protein S24)
- ST13 (ST13 Hsp70 interacting protein)
- RPL38 (ribosomal protein L38)
- TUBB (tubulin beta class I)
- SENP5 (SUMO specific peptidase 5)
- FRMD5 (FERM domain containing 5)
- TM4SF1 (transmembrane 4 L six family member 1)
- DNAH14 (dynein axonemal heavy chain 14)
- ZSWIM6 (zinc finger SWIM-type containing 6)
- NUCKS1 (nuclear casein kinase and cyclin dependent kinase substrate 1)
- MORF4L2 (mortality factor 4 like 2)
- MACROD2 (mono-ADP ribosylhydrolase 2)
- CTSD (cathepsin D)
- RPL27A (ribosomal protein L27a)
- FBXW11 (F-box and WD repeat domain containing 11)
- MYOF (myoferlin)
- INTS6 (integrator complex subunit 6)
- STAU1 (staufen double-stranded RNA binding protein 1)
- MOSMO (modulator of smoothened)
- GARS1 (glycyl-tRNA synthetase 1)
- RPS5 (ribosomal protein S5)
- ARID4B (AT-rich interaction domain 4B)
- ANKRD17 (ankyrin repeat domain 17)
- RPL28 (ribosomal protein L28)
- TIMP2 (TIMP metallopeptidase inhibitor 2)
- RPS19 (ribosomal protein S19)
